Organism: Mus musculus
Source: Enrichr library SysMyo Muscle Gene Sets
Set type: genes differentially expressed in disease samples or models against controls
Resource: http://sys-myo.rhcloud.com/

Up-regulated or higher (209):
Vsig10, Htra3, Hspa1b, Ky, Gas6, Ralgps2, Stbd1, Tdrd7, Tnnt2, Col15a1, Lama4, Plpp1, Emp3, Tnfrsf12a, Rdh5, Prkar2b, Itpripl2, 1110002E22Rik, Sgcb, Irf1, Pdk4, Kcnk13, Cd82, Atf3, Dag1,
Cd44, Cap2, Nmnat2, Zdhhc2, Cavin3, Tanc2, Exoc6, Klf2, Susd5, C1qtnf3, Septin8, Ankrd1, Tmem255a, Ccn3, Pmp22, Tmcc3, Tspo, Tspan7, Ckm, Asb2, E2f2, Dtx4, Arfgef3, Pald1, Zfp367,
Scn3b, Lrrc8b, Cbfa2t3, Prrg3, Man2a1, Gstt1, Tspan12, Ifih1, Adam9, Tubb6, Medag, Per1, Dlk1, Hspa1a, Csgalnact1, Ltbp2, Megf10, A730035I17Rik, Socs3, Nav3, Bhlhe40, Dhrs7, Ncoa7, Ier3, Fhl1,
Rasd1, Col18a1, Lrch1, Slc17a3, Cxcl1, Asb5, Gadd45b, Cavin2, Cspg4, Cnot6l, Tspan17, Serping1, Ecrg4, Ctso, Itga7, Ndfip2, B3gnt9, Ndrg1, Rhoj, Sapcd1, Hacd4, Rhbdf1, Cast, Scara5, Pdlim1,
Prdm8, Sgms1, Abca8a, Ablim3, Dop1b, Aard, Phactr2, Bean1, Gatm, Pxdc1, Sspn, Anxa4, Purb, Pdpn, Dpt, Amigo1, Parp4, Gem, Cdkn2c, Tacc1, Fosb, Pkia, Tek, Scarb2, Tex14,
Crip1, Pde2a, Mbnl2, Klf6, Agtr2, Cerk, Reps2, Mybpc1, Lmna, Ripply3, Popdc3, Dnase1l1, Zbtb20, Nr3c1, Adcy2, Klf4, Ifi27, Srpx2, Slco2b1, Slc2a13, Jun, Nid1, Nppc, Dock10, Cav1,
Arsb, Col6a2, Fcgrt, Prcd, Hdac11, Niban1, Galnt16, Mt2, Itih5, Rtl3, Camkk1, Cdk2, Tg, Bgn, Sertad1, Crip2, Nfkbiz, Tmem51, Gm11266, Prkcq, Adamts8, Gm15635, Tmem64, Ntn4, Itga8,
Pde4b, Pon2, Nt5dc3, Ogn, Cygb, Nfix, Jsrp1, Fmo1, Tnni2, Cd68, G0s2, Gltp, Antxr1, Snx7, Cd9, Ankrd13c, Cav3, Selenop, Iyd, Lrig1, Upp1, Cpa4, Mt1, Mxra8, Slc2a5,
Ar, Matn2, Notch1, Dync1i1, Tcaf2, Metrnl, Rock2, Adamts5, Sema3g

Gene set: MGS1251 Murine embryonic limb buds Pax7 expressing cells E17pt5 v E12pt5 GSE52192
Study: GSE52192
